Gene set: Rifaximin_CHP-212
Species: Homo sapiens
Database: Harmonizome dataset Tahoe Therapeutics Tahoe 100M Perturbation Atlas
Description: Rifaximin perturbation in CHP-212 cell line (Tahoe Therapeutics)
Set type: drug perturbation
Association: gene-drug perturbation associations by differential expression of gene following drug perturbation
Measurement: gene expression by RNA-seq

Increased expression (100):
NRG1, DDX1, GBE1, LSAMP, REV3L, FAM13A, AKAP12, CENPF, SEPTIN9, STC1, HSP90AB1, TOP2A, PSD3, MSI2, PLAT, PTPRD, SOS1, LRFN5, THSD4, SMYD3, CRH, SF3B3, NDRG1, HNRNPA2B1, MYCN,
ASAP1, NUP58, EGLN1, PGK1, ARHGAP9, ASPH, LIMCH1, HSP90B1, UBA6, MACF1, ST6GALNAC3, CEP95, LINGO2, BMPR2, ASPM, RAD51B, NCOR2, NREP, DACH2, UBR5, PDS5A, NALF1, COPA, SMARCC1, AHNAK,
IGF2BP3, HUWE1, GGA2, ATXN1, CDH10, KDM4C, NBAS, ZNF638, KIF5B, HELZ, CPED1, LCORL, NES, ZNF148, RABGAP1L, SON, SLC6A6, CCNY, PPM1D, NFIA, SLITRK6, MRTFA, SSBP3, PEAK1, RB1CC1,
PPP2R2A, MLLT3, LRBA, ATXN10, RBMX, CDK19, PPP3R1, MED13, SLC35F3, HNRNPM, MKI67, MYO1B, DDX6, ASCC3, TEAD1, RBM20, DCAF7, RIC1, VCAN, CAPZA2, PRR11, LONP2, ERRFI1, AFDN, ANP32A

Decreased expression (100):
GAPDH, IGF2, SYT1, FRMD4A, LGR5, TPST1, RPL19, VCL, TMSB10, NFAT5, PTMA, COL1A1, MBD5, PDE3A, NCOA7, FTL, ACTG1, TANC1, RPL31, RPLP1, RPL34, PLCB1, RPL23, ZSWIM6, NME2,
RPS19, LMNA, SCN9A, NRP1, ANKRD17, RPS6, EIF1, CALD1, EXT1, CEMIP, RPL35A, SIK2, NCAM2, RPS12, ARID5B, LUC7L3, DHX36, RPS24, RPL36, MAP1B, RPL38, ACBD3, TRIO, MBNL2, RNF213,
RPL26, POFUT4, RAB2A, SLC38A2, H1-0, ZFAND3, NEK7, TCF7L2, BRAF, ARF1, PAFAH1B1, RPLP0, RPS27A, FKBP10, ELF2, RPS14, MYO9A, RPL27, RIGI, RPS23, PPFIBP1, TLE4, EIF5B, SP100, ADAMTS9,
SDCCAG8, MTSS2, ARHGAP5, GLCCI1, LOC112694756, RPL32, TPT1, RPL8, UBE2B, NUFIP2, OPTN, GULP1, SYNPO2, TPM1, PALLD, RPL9, ETV1, TNFRSF19, ATP2B1, RPS25, RBM25, CELF1, RAB10, TNPO1, TXNRD1
